Organism: Homo sapiens
Source: Enrichr library RNA-Seq Disease Gene and Drug Signatures from GEO
Set type: genes differentially expressed between conditions of a GEO RNA-seq study
Resource: http://www.ncbi.nlm.nih.gov/geo/

Up-regulated or higher (498):
ABCA2, ABCC3, ABHD2, ABO, AC011043, ACCS, ACHE, ACSL5, ACSS2, ADAM28, ADAMTS9, ADCY6, ADGRE5, ADGRF1, ADIRF, AGR3, AHCYL2, AHNAK2, AK4, ALDH1A2, AMOTL2, ANO1, ANTXR2, ANXA10, ANXA2,
ANXA3, ANXA4, ANXA5, ANXA8, AP000769, AP1S3, AQP3, AQP5, ARHGAP27, ARHGEF2, ARL14, ARL4C, ARLN, ARRDC4, ARSD, ASS1, ATP2A2, ATP2A3, ATP2B4, ATP5F1E, ATP6AP1, AXL, AZGP1, B3GALT5, BACE2,
BAG1, BAIAP2L1, BASP1, BCL2L1, BNIP3L, BZW1, BZW1P2, C19orf33, C1orf116, C9orf152, CA12, CACNA1H, CALCOCO1, CALR, CANT1, CAPN1, CAPN2, CAPN8, CARD11, CCDC183, CCN2, CCND1, CCNL2, CCPG1, CD59,
CD63, CD82, CD9, CDC42BPA, CDH17, CDHR2, CEACAM1, CES2, CFAP44, CFH, CFLAR, CH17-258A22, CHD3, CHURC1, CLDN2, CLU, COL17A1, CREG1, CRELD1, CRELD2, CRYZ, CSRP1, CST1, CST3, CTSD,
CTSH, CYP4F11, DCBLD2, DDOST, DDX3X, DDX5, DEPP1, DHRS9, DKK1, DMBT1, DNAJB11, DNAJB9, DNAJC3, DOCK9, DST, DUOX2, DUOXA2, DUSP6, ECM1, EFHD2, EFNB2, EGLN3, EHBP1, EHD2, EIF1AX,
ELFN2, EMP1, EMP2, ENC1, ENGASE, EPHA2, EPHB6, EPPK1, EPS8L1, ERGIC1, ERN2, EZR, F2RL1, F3, F5, FAM157A, FAM174B, FAM3D, FAT1, FBP1, FDFT1, FER1L4, FER1L6, FLNA, FOCAD,
FOLR1, FRAS1, FRMD8, FSTL3, FSTL4, FXYD3, GABRE, GAK, GALNT1, GALNT10, GALNT5, GASK1B, GATD3, GBP3, GCNT3, GDA, GJA1, GJB1, GJB3, GLUL, GMDS, GNS, GOLGA8A, GOLGA8B, GOLM1,
GPAM, GPRC5A, GPX8, GRAMD1A, GSN, H2AC6, HEPH, HERPUD1, HLA-A, HNF4A, HSD17B12, HSD17B2, HSD17B4, HSP90B1, HSPA5, HYOU1, IGFBP6, IL33R, INTS3, ISOC2, ITGA1, ITGA2, ITGA3, ITGB1P1, ITGB4,
ITGB5, IVNS1ABP, IYD, KCNE3, KCNN4, KDM5C, KDM6A, KIAA0040, KIF13B, KLK10, KLK11, KLK7, KRT16, KRT18, KRT19, KRT8, LAMA3, LAMA5, LAMC2, LDHB, LDLR, LDOC1, LENG8, LGALS4, LIF,
LIMA1, LMO7, LPIN1, LRRC8A, LSS, LTBP3, LY6E, LY75, LY75-CD302, MACF1, MAL2, MALL, MANF, MAOB, MARCKSL1, MBOAT7, MCL1, MGAT3, MGLL, MICA, MICAL2, MIMS2, MISP, MLPH, MMP28,
MPZL2, MSI2, MSLN, MSMB, MSMO1, MSN, MST1R, MT-CO2, MT-CO3, MT-CYB, MT-ND1, MT-ND3, MT-ND4L, MT-ND5, MTATP6P1, MTCO1P12, MTND2P28, MTND4P12, MTUS1, MUC13, MUC17, MUC20, MUC3A, MUC5AC, MUC5B,
MUC6, MUCL3, MXRA5, MXRA7, MYEOV, MYO7B, MYOF, MYOM1, NAV1, NIPAL3, NOMO3, NPAS2, NPC1, NPC2, NRP2, NSDHL, NUCB1, NXN, ONECUT3, OS9, OSMR, PABPN1, PARP4, PBXIP1, PCDH1,
PCDH7, PCDHA12, PCDHGC3, PCK1, PCSK1N, PCSK9, PDIA3, PDIA4, PDIA6, PDLIM5, PDZD8, PERP, PFKFB2, PGK1, PHKA2, PIGR, PITPNA, PITRM1, PKM, PLAAT3, PLAT, PLCD3, PLEC, PLEKHM1, PLEKHM1P1,
PMEPA1, PNPLA4, POF1B, POLB, PON2, PPIB, PPL, PRAG1, PRDX2, PRKCA, PRKX, PROM2, PROX1, PRR15L, PSCA, PTK2B, PTP4A1, PTPRM, PTPRR, PTPRU, PTTG1IP, PUDP, PWP2, PXDN, PYGB,
PYROXD2, RAB34, RAB37, RAB3B, REG4, RGS2, RHBDF1, RHOF, RNASET2, RNF128, RNF43, RORA, RPL10A, RPL17, RPL3, RPL37A, RPL6, RPL9, RPN1, RPS10, RPS14, RPS4X, S100A10, S100A14, S100A16,
S100A6, SACK1F, SARAF, SAT1, SCD, SCNN1A, SDC1, SDCBP2, SDF2L1, SEL1L, SELENBP1, SEMA4G, SERINC1, SERINC2, SERPINA1, SERPINB1, SERPINB5, SERPINB6, SETX, SFN, SGK1, SH3BGRL3, SH3D19, SHC1, SIAE,
SIDT1, SLC16A5, SLC1A1, SLC25A37, SLC28A3, SLC2A1, SLC35E2B, SLC39A11, SLC40A1, SLC44A2, SLC4A4, SLC5A3, SLC6A20, SLC9B2, SLPI, SMC1A, SNX33, SPINK1, SPINK4, SPINT1, SPNS2, SPOCK2, SPTBN2, SREBF2, SRSF5,
SSR4, ST6GALNAC1, STARD4, STEAP3, STS, STT3B, SYAP1, SYT13, SYTL2, SYVN1, TAF7, TCIM, TDRD1, TFF1, TFF2, TFF3, TGFBR2, TGM2, TGOLN2, THSD4, TIMP3, TLN2, TM4SF1, TM4SF4, TM7SF2,
TMBIM1, TMC4, TMEM127, TMEM139, TMEM45B, TMEM50B, TMEM59, TMPRSS3, TMPRSS4, TNFRSF12A, TNFSF15, TNS1, TNS4, TP53INP2, TRAM1, TRIB2, TRIM29, TRNP1, TRPV6, TSPAN1, TSPAN8, TTC19, TUBB3, TXNIP, UBA1,
UGGT1, UGT1A10, UNC93B1, UPK1B, UPK3B, VAMP8, VCL, VIL1, VMP1, VNN1, VSIG2, VSTM2L, VTN, WASH5P, WSB1, WSB2, XRCC4, ZBTB38, ZDHHC8BP, ZFHX3, ZFP36L2, ZFX, ZPLD1

Down-regulated or lower (497):
AC234582, ACTB, ACTG1, ACTN1, ACTN4, ADAM10, ADAM15, ADAM9, ADAMTS1, ADAR, ADD3, AFDN, AGR2, AGRN, AGT, AHNAK, AHR, AKR1C3, AKR7A3, AKT1, ALCAM, ALDH1A3, ALDH2, ALDH3B1, ALDOA,
ANKRD11, ANKRD37, ANLN, ANP32B, ANXA11, AP2B1, APLP1, APLP2, APOL1, APP, AREG, ARF1, ARHGDIA, ARHGEF16, ARHGEF5, ARPC1B, ARPP19, ASNS, ASPH, ATF4, ATP1A1, ATP1B1, ATP5F1A, ATP5F1B, ATP5F1C,
ATP8B1, ATXN2L, AZIN1, B2M, B4GALT5, BHLHE40, BIRC3, BRD2, BSG, BTF3, C3, CA9, CALM1, CALM2, CALM3, CAP1, CAPN5, CAPNS1, CAPRIN1, CBX5, CCL28, CCNB1, CCNI, CCNL1, CCT4,
CCT5, CCT6A, CCT8, CD151, CD164, CD2AP, CD46, CD74, CD99, CDC20, CDC25B, CDC42, CDK1, CDKN1A, CEACAM5, CEMIP, CEMIP2, CENPF, CFB, CKAP5, CLDN4, CLDN7, CLIC1, CLIC5, CLTC,
CNBP, CNOT1, COL18A1, CPD, CSDE1, CSE1L, CSNK1A1, CTNNA1, CTNND1, CTSB, CTSE, CXADR, CXCL5, CXCL8, CYP3A5, DAPK1, DDIT4, DDX21, DDX3Y, DEK, DHCR24, DHRS3, DNAJA1, DNM2, DUSP4,
DYNC1H1, ECT2, EEF1A1, EEF1D, EEF1G, EEF2, EIF1, EIF1AY, EIF2S2, EIF3A, EIF3C, EIF3D, EIF4A1, EIF4A2, EIF4B, EIF4G2, EIF4H, EIF5A, ELF3, ELOVL5, ENDOD1, ENO1, ENO2, EPCAM, EPRS1,
EPS8L2, ERMP1, ERP29, ERRFI1, ETS2, F11R, FADS2, FERMT1, FGF19, FKBP4, FREM2, FSCN1, FTH1, FTL, G3BP1, GALNT2, GANAB, GARS1, GAS6, GDF15, GDI2, GGT1, GLG1, GLUD1, GNAI2,
GNAS, GNB1, GNB2, GPI, GPX2, GRB10, GRN, GSTM4, GSTP1, GTF2IP4, H1-0, H1-10, H2AZ1, H2AZ2, H3-3B, H6PD, HACD3, HDLBP, HEXB, HLA-B, HLA-C, HLA-E, HMGA1, HMGB1, HMGB2,
HMGCR, HMGN1, HMGN2, HNRNPA1, HNRNPA2B1, HNRNPA3, HNRNPAB, HNRNPC, HNRNPF, HNRNPH1, HNRNPK, HNRNPM, HNRNPU, HNRNPUL1, HNRNPUL2, HP1BP3, HSP90AA1, HSP90AB1, HSPA1A, HSPA1B, HSPA8, HSPD1, HSPG2, HUWE1, IARS1,
IBTK, ID1, IDH1, IFITM2, IFNGR1, IGFBP4, IL32, ILF3, IPO5, ITGA6, ITGB1, ITPRID2, JPT2, KCNQ1, KDELR2, KDM5D, KHDRBS1, KHNYN, KHSRP, KIF1B, KIF5B, KLF13, KLF6, KPNA2, KPNB1,
KRT7, LAMB2, LAMB3, LAMC1, LAPTM4A, LARP1, LASP1, LBR, LCN2, LLGL2, LMAN1, LMNA, LMNB2, LOXL4, LRP1, LRP5, LRRK1, LYZ, MAP1B, MAP4, MAT2A, MAZ, MCM7, MDK, MGAT4B,
MKI67, MKNK2, MMP1, MMP15, MMP7, MORF4L1, MRFAP1, MT-CO1, MT-ND2, MT-ND4, MT-ND6, MTHFD2, MTPN, MTRNR2L1, MTRNR2L12, MTRNR2L8, MUC1, MVP, MXD1, MYH9, MYL12B, MYL6, MYO18A, MYO1C, MYRF,
NACA, NAMPT, NAP1L1, NARS1, NCAPD2, NCKAP1, NCOR1, NCOR2, NDRG1, NHSL3, NIBAN2, NONO, NPM1, NQO1, NSD2, NSD3, NTN4, NUCKS1, NUCLEOLIN, NUFIP2, NUMA1, OAZ1, OGA, P4HA1, PABPC1,
PAPOLA, PCBP1, PCBP2, PCK2, PCNA, PDS5A, PDXDC1, PDZK1IP1, PFKFB3, PFKL, PFN1, PHGDH, PHLDA1, PIEZO1, PIM3, PLEKHG3, PLOD2, PLP2, PLXNB2, PLXND1, PPBP, PPDPF, PPIA, PPP1CB, PPP1R3C,
PPP2R1A, PRDX3, PRKCSH, PRKDC, PRPF8, PRRC2A, PSAT1, PTBP1, PTBP3, PTGES3, PTMA, PTPRF, RAC1, RACK1, RAD21, RAN, RCC2, RHOA, RNF213, RNPEP, RPL10, RPL28, RPL4, RPL41, RPL8,
RPL9P8, RPLP0, RPLP1, RPLP2, RPN2, RPS11, RPS2, RPS3, RPS3A, RPS4Y1, RPS8, RPSA, RRM2, RTN3, S100P, SCARB2, SCRN1, SCUBE1, SDC4, SDCBP, SDHA, SEL1L3, SERBP1, SERPINA3, SERPINA5,
SET, SF3B1, SF3B2, SHMT2, SLC12A2, SLC12A7, SLC1A5, SLC25A5, SLC2A3, SLC38A2, SLC3A2, SLC6A14, SLC6A8, SLC7A11, SLC7A5, SLCO1B3, SLCO4A1, SMC4, SMCHD1, SPTAN1, SPTBN1, SQSTM1, SSRP1, ST14, STK24,
STMN1, SUN2, TAGLN2, TAPBP, TBX3, TCN1, TCP1, TFPI2, TINAGL1, TIPARP, TKT, TM9SF3, TMBIM6, TMED10, TMED2, TMED4, TMEM123, TMEM176B, TMEM54, TMOD3, TMPO, TMSB10, TMSB4X, TNFAIP2, TNFRSF6B,
TNIP1, TNRC18, TOMM20, TOP2A, TOP2B, TP53I11, TPI1, TPM3, TPM4, TPR, TPT1, TPX2, TRIB3, TRIM16, TRIM28, TSPO, TTLL12, TTYH3, TUBA1B, TUBB, TUBB4B, TXLNGY, TXN, TXNDC5, TXNRD1,
UBC, UBD, UBE2D3, UBQLN1, UGCG, UHMK1, USP9Y, UTY, VCAN, VDAC2, VEGFA, WASF2, WDR45B, XPO1, XPOT, XRCC6, YARS1, YBX1, YWHAE, YWHAQ, YWHAZ, ZFP36L1

Gene list: Polycystic Liver Disease Biliary Stem Cell GSE73579
Study: GSE73579
